Set: CRCGN009_HEPG2_24H:B21
Species: Homo sapiens
Database: Harmonizome dataset Carcinogenome Chemical Perturbation Carcinogenicity Signatures
Description: tolbutamide 9.95 um perturbation at 24 h in HEPG2 (Carcinogenome)
Set type: small molecule perturbation
Association: gene-small molecule perturbation associations by differential expression of gene following small molecule perturbation
Measurement: gene expression by L1000 assay

Increased expression (16):
- CCL2 (C-C motif chemokine ligand 2)
- INPP4B (inositol polyphosphate-4-phosphatase type II B)
- PRR15L (proline rich 15 like)
- CDPF1 (cysteine rich DPF motif domain containing 1)
- LPAR2 (lysophosphatidic acid receptor 2)
- GFOD1 (Gfo/Idh/MocA-like oxidoreductase domain containing 1)
- HERC6 (HECT and RLD domain containing E3 ubiquitin protein ligase family member 6)
- MAP7 (microtubule associated protein 7)
- ADAM10 (ADAM metallopeptidase domain 10)
- GPATCH8 (G-patch domain containing 8)
- P4HTM (prolyl 4-hydroxylase, transmembrane)
- NOSIP (nitric oxide synthase interacting protein)
- NUDT9 (nudix hydrolase 9)
- MAPKAPK2 (MAPK activated protein kinase 2)
- SIRT3 (sirtuin 3)
- JADE2 (jade family PHD finger 2)

Decreased expression (24):
- HERPUD1 (homocysteine inducible ER protein with ubiquitin like domain 1)
- ST6GALNAC2 (ST6 N-acetylgalactosaminide alpha-2,6-sialyltransferase 2)
- YTHDF1 (YTH N6-methyladenosine RNA binding protein F1)
- DSG2 (desmoglein 2)
- SCAND1 (SCAN domain containing 1)
- NGRN (neugrin, neurite outgrowth associated)
- LOC124907782 (dual specificity protein phosphatase 22)
- OXA1L (OXA1L mitochondrial inner membrane insertase)
- TUBB6 (tubulin beta 6 class V)
- CDC20 (cell division cycle 20)
- CASP7 (caspase 7)
- FGFR4 (fibroblast growth factor receptor 4)
- CSK (C-terminal Src kinase)
- PEG10 (paternally expressed 10)
- PKIG (cAMP-dependent protein kinase inhibitor gamma)
- MTFR1 (mitochondrial fission regulator 1)
- SNX11 (sorting nexin 11)
- PRPF4 (pre-mRNA splicing tri-snRNP complex factor PRPF4)
- TLCD3A (TLC domain containing 3A)
- LDHD (lactate dehydrogenase D)
- TLR4 (toll like receptor 4)
- EGF (epidermal growth factor)
- PIP4K2B (phosphatidylinositol-5-phosphate 4-kinase type 2 beta)
- TNFRSF21 (TNF receptor superfamily member 21)
